Organism: Homo sapiens
Source: Harmonizome dataset LINCS L1000 CMAP Chemical Perturbation Consensus Signatures
Set type: small molecule perturbation
Association: gene-small molecule associations by differential expression of gene following small molecule perturbation
Measurement: gene expression by L1000 assay

Increased expression (3):
SESN1 DDB2 CDKN1A

Decreased expression (8):
- PLK1 (polo like kinase 1)
- CENPF (centromere protein F)
- ASPM (assembly factor for spindle microtubules)
- BUB1 (BUB1 mitotic checkpoint serine/threonine kinase)
- UBE2C (ubiquitin conjugating enzyme E2 C)
- TPX2 (TPX2 microtubule nucleation factor)
- CENPA (centromere protein A)
- HMMR (hyaluronan mediated motility receptor)

Gene list: teniposide
